Increased/decreased drug resistance in hTERT-RPE1, Formaldehyde 63.5 µM
Homo sapiens, BioGRID ORCS

KO of genes with a negative Z-score confers sensitivity to drug KO of genes with a positive Z-score confers resistance to drug

Cells: hTERT-RPE1 (Retinal Pigment Epithelium Cell Line)
Setup: Drug Exposure, 18 Days, Formaldehyde 63.5 µM
Phenotype: response to chemicals
Library: Toronto Knockout version 3 (TKOv3) (CRISPRn, knockout, Cas9)
Format: Pool, positive and negative selection
Genes scored: 17293
Analysis: DrugZ
Hit criterion: Score.1 (Z-score) < -3.0 OR Score.1 (Z-score) > 6.0
Study: Olivieri M (2020), PMID 32649862

Hits (73):
- ESD (esterase D): Z-score -12.4
- BRIP1 (BRCA1 interacting DNA helicase 1): Z-score -9.56
- DSCC1 (DNA replication and sister chromatid cohesion 1): Z-score -9.39
- GTF2H5 (general transcription factor IIH subunit 5): Z-score -8.28
- UBE2T (ubiquitin conjugating enzyme E2 T): Z-score -8.2
- CHTF8 (chromosome transmission fidelity factor 8): Z-score -7.81
- RFWD3 (ring finger and WD repeat domain 3): Z-score -7.61
- ERCC5 (ERCC excision repair 5, endonuclease): Z-score -7.55
- ERCC8 (ERCC excision repair 8, CSA ubiquitin ligase complex subunit): Z-score -7.51
- FAAP100 (FA core complex associated protein 100): Z-score -6.25
- ADH5 (alcohol dehydrogenase 5 (class III), chi polypeptide): Z-score -6.12
- FANCF (FA complementation group F): Z-score -5.7
- SRR (serine racemase): Z-score -5.67
- FANCI (FA complementation group I): Z-score -5.65
- FANCL (FA complementation group L): Z-score -5.39
- FANCE (FA complementation group E): Z-score -4.93
- UVSSA (UV stimulated scaffold protein A): Z-score -4.64
- DGAT2L6 (diacylglycerol O-acyltransferase 2 like 6): Z-score -4.58
- FANCD2 (FA complementation group D2): Z-score -4.51
- XPR1 (xenotropic and polytropic retrovirus receptor 1): Z-score -4.47
- HSD17B12 (hydroxysteroid 17-beta dehydrogenase 12): Z-score -4.29
- FANCA (FA complementation group A): Z-score -4.25
- ERCC1 (ERCC excision repair 1, endonuclease non-catalytic subunit): Z-score -4.17
- CLDN9 (claudin 9): Z-score -4.07
- FANCB (FA complementation group B): Z-score -3.97
- TIPRL (TOR signaling pathway regulator): Z-score -3.96
- ERCC6 (ERCC excision repair 6, chromatin remodeling factor): Z-score -3.94
- TIAL1 (TIA1 cytotoxic granule associated RNA binding protein like 1): Z-score -3.85
- ZC2HC1C (zinc finger C2HC-type containing 1C): Z-score -3.78
- SFRP5 (secreted frizzled related protein 5): Z-score -3.73
- RPS23 (ribosomal protein S23): Z-score -3.73
- TONSL (tonsoku like, DNA repair protein): Z-score -3.67
- OR2T4 (olfactory receptor family 2 subfamily T member 4): Z-score -3.67
- ERCC4 (ERCC excision repair 4, endonuclease catalytic subunit): Z-score -3.66
- METAP2 (methionyl aminopeptidase 2): Z-score -3.65
- IRX6 (iroquois homeobox 6): Z-score -3.63
- ZNF385D (zinc finger protein 385D): Z-score -3.61
- SDC4 (syndecan 4): Z-score -3.58
- CALM3 (calmodulin 3): Z-score -3.52
- UTP4 (UTP4 small subunit processome component): Z-score -3.47
- THUMPD2 (THUMP domain 2 tRNA and snRNA guanosine methyltransferase): Z-score -3.46
- CDH3 (cadherin 3): Z-score -3.46
- FANCC (FA complementation group C): Z-score -3.45
- PTPA (protein phosphatase 2 phosphatase activator): Z-score -3.41
- GOT1 (glutamic-oxaloacetic transaminase 1): Z-score -3.41
- BRMS1 (BRMS1 transcriptional repressor and anoikis regulator): Z-score -3.41
- ARID4B (AT-rich interaction domain 4B): Z-score -3.38
- WHR1 (winged helix repair factor 1): Z-score -3.32
- CDYL (chromodomain Y like): Z-score -3.29
- NFAM1 (NFAT activating protein with ITAM motif 1): Z-score -3.27
- RTF1 (RTF1 homolog, Paf1/RNA polymerase II complex component): Z-score -3.24
- PSMG3 (proteasome assembly chaperone 3): Z-score -3.23
- ZNF367 (zinc finger protein 367): Z-score -3.19
- NUP93 (nucleoporin 93): Z-score -3.17
- CIAO2B (cytosolic iron-sulfur assembly component 2B): Z-score -3.15
- NLRP2 (NLR family pyrin domain containing 2): Z-score -3.15
- SLC6A5 (solute carrier family 6 member 5): Z-score -3.15
- RBMS1 (RNA binding motif single stranded interacting protein 1): Z-score -3.14
- SLC25A14 (solute carrier family 25 member 14): Z-score -3.14
- LRRC71 (leucine rich repeat containing 71): Z-score -3.14
- PKHD1L1 (PKHD1 like 1): Z-score -3.14
- ADAMTS18 (ADAM metallopeptidase with thrombospondin type 1 motif 18): Z-score -3.13
- PTCHD4 (patched domain containing 4): Z-score -3.12
- FMC1-LUC7L2 (FMC1-LUC7L2 readthrough): Z-score -3.1
- SRARP (steroid receptor associated and regulated protein): Z-score -3.09
- KRT7 (keratin 7): Z-score -3.07
- CCNG2 (cyclin G2): Z-score -3.06
- GPRIN1 (G protein regulated inducer of neurite outgrowth 1): Z-score -3.06
- ATP6V1D (ATPase H+ transporting V1 subunit D): Z-score -3.05
- LRR1 (leucine rich repeat protein 1): Z-score -3.05
- HAL (histidine ammonia-lyase): Z-score -3.03
- NEU4 (neuraminidase 4): Z-score -3.02
- GUSB (glucuronidase beta): Z-score -3.01
